Organism: Homo sapiens
Source: Enrichr library LINCS L1000 Chem Pert Consensus Sigs
Set type: genes differentially expressed after treatment with a drug or compound
Resource: https://maayanlab.cloud/sigcom-lincs/#/Download

Up-regulated or higher (243):
SEMA4C, ACOT7, CD9, CHPT1, AK4, AP1S1, HLA-DPB1, SERPINI1, PCSK1, TMEM158, ANKRD46, PSRC1, GPI, ERAP2, CD200, ABCG2, SEMA4D, PRNP, A2M, FABP7, FGFR3, KYNU, TCTN3, UBE2C, PLBD1,
TGM2, TSPAN8, PSMD3, DYNC1I1, TMOD3, AMDHD2, IL13RA2, GPNMB, CASP10, ALDH1A1, GSN, SLC27A2, ZNF24, MMP7, ESRP1, SLC37A4, PIK3C2B, QDPR, VSNL1, CD14, APBB2, PRKACB, RSL1D1, EHF, TUBB,
HLA-B, RCN2, PRMT1, CD86, GCHFR, GPR65, NLGN4X, RASA1, EIF5A, PDP1, CSGALNACT1, CCR2, CD99, WSB2, TGIF1, SCRG1, FLNA, PRPF4, LTF, FCGR2B, DNTT, IFITM1, CHN2, HSPA8, ZNF146,
RNASE6, TM9SF3, PDAP1, TCEAL1, PECR, GRK2, CRELD2, NRGN, CUL4B, ACTN1, SELL, CLIP3, CCK, ERO1A, CTNNA2, GTF2H4, GRIA2, S100A7, HERPUD1, HAT1, NT5E, INSIG2, EIF2S3, PGAM1, NME4,
IL1RN, CAPG, DKK1, ZFP36L2, KIFAP3, CRYM, IMP3, SLC2A3, MAN1C1, FXYD5, RAD23B, CDCA4, CDH1, AMD1, MCM5, HLA-DMB, SUB1, ST18, RPS5, LPAR6, ACTB, LGALS1, HLA-DRA, IFI44, RARRES1,
MAP7, TIAM1, OLFM4, BAD, MTERF3, CBR3, ATP6V0E2, GANAB, PSMD10, LMO4, FAR2, MMP12, STEAP1, PNMA8A, PIP5K1B, RAB5C, EML4, CD74, PIK3R1, GATA2, GLCE, AXIN1, ACP6, TNFSF10, PKIG,
ALDH1A2, SYT1, FEZ2, MAFB, EMP3, ARHGEF3, HLA-DQA1, SLC17A7, RAMP1, TRIB2, SH3GLB2, HBB, ENO2, GALNT12, EGR2, DEPP1, HDGFL3, ETHE1, NRN1, ABHD4, HLA-DPA1, YWHAH, NPTXR, MCTP1, G3BP1,
TJP2, PFKL, GFAP, PGAP3, LMNB1, SMC1A, TM4SF1, IRF6, SPP1, NRCAM, HLF, SNX10, COPS7A, ERGIC3, DNASE2, GGH, INTS3, PRPF31, S100A10, GRAMD4, SNAP25, CLDN1, KRT19, MLF2, IGF2BP3,
CXCL11, ACP5, CTSK, MYT1L, GNAS, SRC, ZNF589, GNAQ, OXA1L, SORD, JUNB, PEG3, TBX3, CHEK2, TUBB6, GRB7, CST3, SGPP1, TPD52, CARHSP1, CXCL10, PTPRD, ANXA6, STMN1, S100A12,
SLC5A6, APOM, GALNT3, FEZ1, MS4A6A, APOBEC3B, NLRP2, CMPK1, PROM1, ENTPD1, TLE1, PSMB8, SOX9, GLUL, STMN4, FOXG1, GABRP, PLAC8

Down-regulated or lower (244):
ABCC3, ABLIM1, ACADVL, ACKR1, ACSL1, ADAMTS5, ADAT1, ADGRF5, ADGRL2, ADH1B, ADIPOQ, ADIRF, AKR1C1, AKR1C2, AKR7A2, ALB, ALDH2, ALDH3A2, ALOX15B, AMIGO2, AMOTL2, ANGPTL4, ANK2, ANKRD11, ANPEP,
AREG, ARHGAP29, ASS1, ATP1A2, ATP5IF1, ATP8B1, AUTS2, BAZ1A, BCAR3, BEX3, BPHL, BPIFA1, BST2, C7, CA12, CAV1, CCN1, CD36, CDH6, CFD, CGA, CHST15, CIDEA, CILP, CKM,
CLEC3B, CLIC5, COL2A1, COLEC11, CRABP2, CSRP2, CST1, CXCL1, CXCL12, CXCL14, CXCL2, CXCL3, CXCL8, DAAM1, DDX21, DEGS1, DHCR24, DHRS2, DIP2A, DMAC2L, DNMT3A, DSP, ECHDC3, EHD2, EIF1AY,
ELF4, EMP2, ENO3, ENOPH1, EPHX1, ESYT1, EXT1, F3, FABP4, FADS1, FBN2, FBXW12, FHL1, FLG, FLNC, FLRT3, FRZB, FSTL1, GAL, GCH1, GFRA1, GNAI1, GOLGA8A, GOLGA8H, GULP1,
HAUS2, HP, ID4, IFI27, IFRD1, IGF1R, IL1R1, INHBB, IPO13, ITGA3, JADE1, JMJD6, KDM5D, KIF1A, KLHL41, KLK10, KRT15, KRT18, KRT23, KRT8, LAMB1, LIMCH1, LPAR1, LPAR2, LPL,
LRRC37A3, LYN, MAF, MAGEA3, MAP2K7, MATN2, MGLL, MLPH, MME, MRPS16, MT1E, MT1X, MXRA5, MYBL1, MYL1, MYL2, MYOT, NBEAL2, NNMT, NOTCH2, NOTCH2NLA, NPIPB3, NPTX2, NR3C1, NSG1,
NTS, NUP210, NVL, NXN, ORMDL2, P3H2, PAEP, PAM, PAPSS2, PDGFC, PEG10, PFKFB3, PLA2G12A, PLAAT3, PLCB4, PLEKHM1, PLIN1, PLXNC1, POLR1B, PPARG, PPP1R13B, PPP1R1A, PRDX2, PRKAR2B, PRR11,
PSG5, PTPRE, PTX3, PXDN, RAB11FIP1, RARRES2, RBM26, RBP1, RFTN1, RGS13, RGS16, RHOBTB1, RPS4Y1, RPS6KA2, RTN2, RUFY2, SCAF4, SCGB1D2, SCGB2A1, SCGB2A2, SCNN1A, SEC14L1, SELENBP1, SELENOP, SERPINA5,
SERPINE2, SERPING1, SETBP1, SFN, SGCE, SKAP2, SLC12A2, SLC30A1, SLC38A1, SLC39A8, SLC7A1, SLCO3A1, SPON2, SSBP2, SSPN, STC2, STK10, SYBU, TAOK1, TFF3, TFPI2, THBS4, TIMP3, TMT1A, TNFRSF10B,
TNNC2, TOB1, TSPAN5, TTC39A, TTN, TUBB2B, UBR4, UCP2, USP13, WDR26, WSB1, ZBTB20, ZCCHC24, ZNF160, ZNF281, ZNF611, ZNF721, ZNF83, ZNF91

Set: Clinafloxacin
